# Cell-essential genes in HGC-27

Organism: Homo sapiens
Source: BioGRID ORCS
Library: Avana (CRISPRn, knockout, Cas9)
Format: Pool, negative selection
Genes scored: 17670
Analysis: CERES
Hit criterion: Score.2 (FDR) < 0.05
Study: Meyers RM (2017), PMID 29083409

To identify gene hits at an FDR < 0.05, ORCS estimated FDRs for the CERES Avana dataset using customized gold-standard positive and negative sets of genes. The custom positive set included genes essential in at least 90% of cell lines in both the CERES Avana dataset (PMID:29083409) and the 10 lines included in Bertomeu et al. (PMID:29038160). The custom negative set included genes essential in zero cell lines from one of the two datasets and in <=10% of the other dataset.

Hits (1745):
RAN, POLR2L, TBC1D3C, PSMB3, EEF2, BUB3, CHAF1B, RPL9, SS18L2, CDC123, TXNL4A, SARS1, RUVBL2, WEE1, FARSB, AIRIM, RACK1, ATP6V0C, AARS1, POLR2J, CDC45, NUP43, ATP6V1A, RPS20, DBR1,
SRSF2, PAFAH1B1, NIP7, RPL12, SYS1, RPL37, SRSF7, POLR3H, RRM2, PSMD14, KPNB1, PSMA6, PSMD7, VCP, POP5, THAP1, WDR82, RPL23, PRPF19, PPP1R8, TRRAP, FAU, XRCC6, ALG2, ANKLE2,
RUVBL1, UTP4, SNRNP200, DHX37, PSMB6, VPS25, CCT4, YARS1, COPA, DAD1, SF3B5, COPS6, NUP93, COPB1, SNRPA1, PSMA3, RPS11, PCNA, BUD31, SNRPD1, RPL4, SNRPF, MYC, CDAN1, CDC23,
SF3B4, CCT3, EIF2S1, RPS9, NEDD1, PSMB5, NCBP2, TRMT112, RPL24, CHMP6, TIMELESS, PUF60, RPL11, HAUS1, DDB1, SUPT5H, DYNLRB1, GEMIN5, ZMAT2, PSMA1, CTCF, POLR3A, DONSON, ATP6V1F, GINS2,
RNGTT, ANAPC11, MASTL, LUC7L3, LSM2, KIF11, PDRG1, POLE2, HNRNPH1, PRPF31, CDK7, MED11, RPL8, POLR2B, DPAGT1, NCAPG, POLR2A, POLR3K, CENPW, PRELID1, PLK1, TRAPPC1, CDC27, RNPC3, BRF2,
SNRPD2, RPL14, SNRNP25, POLR1C, RPL18, PSMD4, ATP6V1B2, PRPF8, CDCA8, RPLP0, SEC13, RSL24D1, EXOSC6, RPA1, HNRNPK, ETF1, CDK1, DDX56, RRM1, RBM22, SF1, TBC1D3H, RPS3, RPS16, TUBB,
CIAO1, RFC2, TAF6, KTI12, SRSF3, TAMM41, PRPF38B, OSGEP, DUT, RPL10A, EIF3B, MAK16, RPP21, NUDT21, RFC3, PSMB4, COPB2, COPG1, LRR1, GUK1, EIF2B3, DDX49, BIRC5, ATP1A1, RPL5,
RAE1, UTP15, PRC1, SNRPE, CPSF1, WBP11, CSNK2B, AFG2B, TARS1, ATP2A2, SFPQ, WDR77, POLR2D, URB1, RPS6, EIF4A1, POLR2I, SPC24, INTS11, SF3A1, SUPT6H, ACTL6A, DDX55, UBTF, WDR43,
CRCP, ROMO1, EXOSC4, SNRPB, CWC22, NOP10, CPSF4, NEDD8, PRKRA, RPS29, SAE1, SBDS, RPS8, PPWD1, RCC1, CDC16, FCF1, HSPE1, PRPF38A, CRNKL1, AURKB, EXOSC8, PCBP2, RPP40, DNAJC17,
RACGAP1, DHX8, TAF1C, PTPMT1, TONSL, U2AF2, EIF3I, NUF2, CHMP2A, UBE2M, MCM5, RPN1, ZNHIT2, FMC1-LUC7L2, CDC20, TBCB, WDR75, EIF3A, PSMG4, SMU1, TOMM40, THOC7, PMPCB, HYOU1, ZPR1,
CLNS1A, SDE2, PFDN2, CDC5L, SLC7A6OS, TUBGCP2, XPO1, YARS2, SRSF11, CHD4, GINS1, CDCA5, SOD1, ESPL1, SF3B3, YRDC, RBM25, BUB1B, NELFB, NARS1, RPS19, XRN2, PPP1R2, RPL27, TSR1,
WDR74, PSMA5, SPOUT1, POLD3, TIMM10, DYNC1H1, AFG3L2, POLR2C, TOP2A, UTP20, ERH, WDR1, POLR1A, TNPO3, GRPEL1, RPL7, WDR18, RNMT, UBE2N, CIAO3, NMD3, TXN, XAB2, NIFK, RPS17,
SAP30BP, DNM1L, RRP12, MMS22L, EIF6, CSE1L, RPS25, RPL26, DTL, HSPA9, NOL9, TCP1, MRPL21, MOCS3, H3C15, MNAT1, CSTF1, HAUS5, NAPA, RMP64, SPC25, DNAJC9, RPS13, TRAPPC3, SNAPC5,
NAA50, RPAIN, ELP6, SRBD1, PPA1, CLTC, SNAPC1, GNB1L, SLC39A7, TRNT1, MFAP1, TMED7, NCAPD3, CDK9, PMF1, ACTR2, SMC4, LONP1, PPP1R15B, KRR1, ELOB, MED8, NUS1, DDX47, RPS3A,
RPS15A, ANAPC2, U2AF1, BYSL, CDC42, DDX10, ECD, NOL10, CCNA2, NFS1, METTL16, RPL32, SBNO1, BUD23, MLST8, SNRNP27, CDK4, PWP2, PHF5A, CHMP4B, RPA2, EXOSC10, MTOR, GPN3, INTS3,
LYRM4, RPS24, POLR3B, PDCD11, SYF2, MCM7, PMPCA, NSF, GTF2A2, NOP16, ELP5, PRMT5, PRPF6, RPL13, TOMM22, PSMD3, MIS18A, MDN1, DTYMK, CNOT3, CHEK1, INCENP, CKAP5, ELP1, GPN2,
FBL, PPP2R1A, WDR5, SNRPC, DDX41, CFAP298, TRAPPC4, RPL27A, LTO1, CENPK, PSMA7, TUT1, RPS27A, CHORDC1, MRPL33, TINF2, EIF3H, PSMA2, PELP1, SEC61A1, PAXBP1, SUPV3L1, SENP6, GPN1, ELL,
RPL37A, CIAO2B, QARS1, TANGO6, CCDC86, BCLAF1, MRPS23, PHB1, USP36, EIF5, ECT2, PSMC6, ATP6V0B, NOP56, RPS28, NOL6, DHX33, MAT2A, KRI1, PABPN1, CAPZB, TIMM44, NOP2, IMP3, COG3,
SRP54, GTF2B, DYNC1I2, EIF3G, MRPL10, HEATR1, PTPA, HNRNPC, TUBG1, DDX19A, VARS1, NUP133, PRMT1, YJU2, PPP1R12A, FOXD4, MTREX, ALDOA, RABGGTB, SSRP1, MCM2, MED30, UBR4, EMC3, NUTF2,
EEF1G, POLR2K, ORC6, MRPL43, CDC7, GRB2, PSMC3, SNRNP70, GTF3A, DPH6, EMC1, SNW1, CHERP, SCFD1, RFT1, TRIAP1, EIF3CL, NCAPG2, RPAP1, RBM39, IK, WARS1, DARS1, KARS1, MRPS11,
RRS1, NOP9, PABPC1, DDX42, SNRNP35, RBM8A, ILF3, ZMAT5, GAPDH, SRP14, VPS41, OIP5, IMP4, PFDN1, NMT1, GTF2E1, YKT6, NOP58, COPS5, DDX54, EIF3M, UBL5, SLU7, SMC2, PSMD6,
MRPL57, ARL2, HARS2, CDK2, LETM1, ZBTB11, NAA15, ZNF830, BMS1, SNAPC2, MAD2L2, NOB1, SCAP, RABGGTA, MARS1, KIF18A, GARS1, MCM4, POLA2, SMC3, NUP205, SF3A2, ARMC7, CDIPT, DDX11,
CCNH, PDAP1, RPP30, MRPL41, SRP72, POLR2E, BORA, PRPF40A, RPL31, SMN2, CMTR1, MICOS10, TTI2, WDR7, PSMB2, PPP4C, SMARCB1, PSMC5, TARS2, BRIX1, DHPS, EIF3D, IPO13, RPP14, RPL35,
ALG11, NOC4L, NACA, URM1, USP5, RPL7A, PSMC2, RPLP2, ARCN1, RBM14, EIF3E, TBL3, CTU2, MARS2, ISCU, SF3B2, SRSF10, PPA2, SNU13, SEH1L, RPRD1B, SF3A3, UFM1, MED1, SSU72,
PCID2, NXT1, TBCD, PAM16, RPL36, CDT1, HNRNPU, RPS12, PTDSS1, CDC6, SMG6, RTCB, KANSL3, MTBP, NDC80, MPHOSPH10, GSPT1, POLR1E, PKM, SHQ1, TAF7, NUP85, GGPS1, RPL17, RPN2,
PDCD6IP, COX7C, AURKA, UBA2, PAK1IP1, ACTR1A, HARS1, PRELID3B, LSM8, RAD9A, KIF23, CARS1, CCDC59, RGPD6, MED17, TOPBP1, MRPS6, SRRM1, NCBP1, VPS28, RPS18, SNIP1, PTPN23, LSM7, RAD21,
EIF4A3, TOP3A, EEF1A1, TAF5, METTL3, VPS13D, AFG2A, HNRNPM, WDR46, RPS14, HDAC3, BOP1, PPP2CA, NSMCE3, PHF12, EIF1AD, NUP107, DNM2, SAP18, INTS9, TAF8, DHX15, REV3L, MRPS22, NAE1,
NXF1, PRIM1, DDX51, LRPPRC, PI4KA, PCBP1, DPH3, MSTO1, ANAPC4, PELO, MRPL53, PIK3C3, EMC7, HYPK, NOC3L, CENATAC, MED26, VMA22, MTPAP, SMG1, EEF2KMT, RPA3, TMA16, LENG8, HSPA5,
RNPS1, TIMM13, RPL15, RPL38, MRTO4, VPS33A, FNTB, POLD1, CPSF2, DMAP1, TRAPPC8, MED9, RPL19, CCND1, WNK1, PCF11, NVL, GPS1, POLR3F, MRPS24, ATP6V1E1, PSMA4, TICRR, ESF1, PFDN6,
LSM3, ATP6V1G1, CCT2, VHL, ERCC2, ACTR6, FIP1L1, KAT8, DCTN6, STRAP, MRPS5, YEATS2, ZNG1B, NLE1, POLR2G, POP7, ST20-MTHFS, EEF1B2, ARGLU1, SEM1, INTS5, MMS19, CIAPIN1, RIOK2, COPS4,
IARS1, RIOK1, AHCTF1, INTS1, VIRMA, LAMTOR4, SRFBP1, MRPS21, SNAPC3, POLE, KCMF1, SPCS3, RPL18A, THOC3, BCL2L1, CHMP5, ISY1, TARDBP, RPL34, SYMPK, DHDDS, PSMD11, TPR, PSMG3, RPL3,
NHP2, SF3B1, PSMD2, POLR1B, DCTN5, SRP19, YY1, SIN3A, WDR12, PTCD3, NUP62, EBNA1BP2, TBCC, OTOP1, EIF5A, CLP1, MRPS12, MRPS34, PGS1, EXOSC3, AQP7, UPF2, PGD, MRPL27, COPE,
CHCHD4, CTDP1, UFL1, ERAL1, TRAPPC5, CENPA, EIF2B1, DDX23, IARS2, IPO7, ELP3, SEC61G, VPS18, RPL6, MYBL2, HSPD1, DNAJA3, ELAC2, SEC63, IPO11, NAT10, POLR2H, LSG1, RNF168, UFD1,
MRPL12, RPSA, HOXC10, NPLOC4, PIK3CA, RBBP5, NUBP2, NSA2, GEMIN4, RRN3, SRSF1, FDXR, PLA2G10, XPO5, RPAP2, PYROXD1, RBM17, GINS3, GCN1, TTC27, GEMIN6, NRBP1, PRPF4, ENO1, COPZ1,
MRPL14, UBA3, NPAT, PPP1R11, PSMD13, TTF2, SNRPG, CACTIN, PNKP, PRPF3, GLRX5, RARS2, VPS51, IFITM3, EXOSC2, SASS6, DDX27, ANAPC15, COPS3, EIF2B2, BRD4, BRF1, NUP88, DDOST, RBBP4,
SNUPN, NDUFB4, ANAPC13, POLR1H, SLC2A1, PFN1, PAF1, MIOS, TFAM, MED6, RRP15, RPS2, MRPL4, RFC5, GOLGA8K, TBCA, EFTUD2, EMC4, CNOT1, GTF2E2, COX17, MAGOH, GTPBP4, FEN1, CRKL,
BANF1, WDR24, UBE2G2, UTP18, U2SURP, STX5, COQ5, EPRS1, PSMD12, ACTR10, THOC1, HEMK2, ALG1, ARF4, GFER, ATP5MF, PPAN, INTS7, RAD51, NDUFS5, MCL1, EIF3F, MCM3AP, NDOR1, TPX2,
SACM1L, FBXO5, CHAF1A, MRPL18, CHKA, TSEN54, HIRA, RBM19, POLR3E, GLE1, GOSR2, OR4F4, USE1, GRWD1, SGO1, POU5F1B, MVD, SGF29, DOLK, RPTOR, SOD2, NHLRC2, AK6, MRPL38, NRDE2,
ZC3H8, PSAT1, LAMTOR3, MRPL39, H2BC11, NUDC, YEATS4, TADA2A, PPP1R10, PGAM1, TUBGCP3, EIF3L, SMG5, CCNK, SMNDC1, YAE1, AHCY, UBA5, BRK1, PLK4, H3C13, ORC1, TMEM258, TIMM22, CENPN,
URI1, SCD, CEP43, ATR, DERL2, EIF4E, CEP192, VMA12, KRABD5, SLC25A28, WDHD1, UNC50, MAU2, CCAR1, RIC1, NCKAP1, NFYC, TOMM20, ZFC3H1, RBM28, GTF3C6, MRPL36, PRKRIP1, HAUS6, CUL1,
PSMB1, RPS5, MED22, RTTN, DNAJC8, AKIRIN2, TSG101, WDR3, CPSF6, DYNLL1, GNL2, RPL23A, COG4, NUP214, WDR55, TMED2, PNPT1, MRPL35, RCC1L, PDCD2, YBX1, RPF1, UTP11, TSEN34, LSM6,
XRN1, GGTLC2, ARIH1, CHCHD2, LSM4, GMPPB, ZC3H18, MED28, ALG14, NBAS, COPS2, COPS8, CDC37, AHCYL1, ADSL, PARS2, MIS18BP1, METTL1, NELFA, VMP1, NCAPD2, OPA1, INTS4, RICTOR, RAD51D,
ILF2, EIF4G2, GRSF1, ATL2, VPS35, RPAP3, ZBTB35, MEPCE, MARCHF6, GTF2H4, CTNNBL1, EP400, AARS2, MRPS16, UBE2J2, MOK, CINP, MBTPS1, MRPS7, RBAK-RBAKDN, POLG2, IPO9, NRF1, UBE2I, SRRT,
CRLS1, AAMP, ADAT2, SDHD, TTI1, TRAIP, RSL1D1, TUBGCP4, DSN1, EIF2B5, NDUFAB1, STRIP1, AP2S1, SFSWAP, METTL14, PRRC2A, SART3, MANF, EIF4G1, TERF2, RPL7L1, SRSF6, RBBP8, GFM1, THAP3,
DOHH, RPS27, CDC73, RPS23, ARF1, NUP98, PNN, PES1, SEPSECS, ANAPC1, KRTAP5-7, CYC1, ABHD11, NOTCH2NLA, NOP14, LTV1, RPS15, POC1A, TTK, DCTN3, CPSF3, GTF2A1, POP1, CCDC174, DNAJC11,
TIMCC, SART1, GPX4, XRCC3, FDPS, METAP2, PPIL4, METAP1, ZNF207, ASB3, FAM133B, TRMT5, RTF2, UQCRC2, AP2M1, ATP5F1E, CENPE, CHCHD1, POLR2F, CUL2, NPIPA1, SKP2, RPS7, ACTB, BDP1,
MED4, RPUSD3, ANKRD20A2P, KIN, UTP3, MARCHF5, STX18, MTG1, GINS4, SNRNP40, TPT1, SRD5A3, ARGFX, PPP1R7, WDR4, SNF8, UQCRH, TEDC2, EXOSC5, DNAAF10, UBE2L3, MRPL15, TMEM167A, EFL1, MRPL49,
GET3, COQ4, RUMY2, 729574, KDM8, ZNF407, PSMD1, ABCE1, NUP54, PPP2R3C, MRGBP, LST1, EIF2B4, UQCRFS1, CNIH4, RPE, CDK11A, SLC25A26, SINHCAF, CSTF3, COX5A, EARS2, DBF4, TRAPPC11, ZNF425,
RANGAP1, NFYB, MRM2, DCTN2, GSTT2B, ZNG1C, TIMM17A, CAP1, COX15, TAF10, TTC1, PKMYT1, AGO1, TPI1, MRPS14, ZCRB1, PCED1B, AKT1, SETD2, KAT5, EXOSC7, ICE2, SUPT16H, CMPK1, SCYL1,
TMX2, HLA-C, NSMCE1, COG8, POP4, TADA3, ATP5ME, LIPM, ABCF1, LSM12, TWF1, TSEN2, TXNL4B, YJU2B, NOLC1, SNRPD3, YTHDC1, RTRAF, MED18, FAM86B1, ZNF492, CUL3, YWHAZ, TIPIN, PPP6C,
DDX59, TRNAU1AP, FBXW4, UPF1, REXO2, UBAP1, NCAPH2, NAPG, METTL17, THAP11, CTU1, H2AC20, CDC40, PDE4DIP, OSTC, MRPS18B, HINFP, PDCD7, EWSR1, NPM3, USP8, ATP6V1D, ATP6V1C1, MICOS13, FAF2,
CENPT, KRTAP4-2, STIL, INTS6, NPB, ORC4, BCAR1, NFRKB, NOL12, TIMM23, NDUFB8, SPDL1, PREB, GTF3C1, NDUFA2, USP10, NDUFB6, EAF1, FRAT2, MTRNR2L8, FXN, C19orf53, SARNP, LRATD2, CHTOP,
RAB4A, SETDB1, DPM2, MON2, MRPL34, SLC25A10, TICAM2, TMSB10, SNAPC4, SARS2, TTC4, RGP1, EPOP, MRPL55, DPH2, CDK6, RFC4, ELP2, ARL4D, UBR5, MYBBP1A, ANAPC5, POLR1F, TERF1, MRPS27,
SUMO2, MVK, MRPS9, NR2C2AP, COA7, PPIH, SEC16A, SNAP23, ALYREF, CEPT1, MGAT1, GEMIN7, CDIN1, CFL1, PHAX, ESS2, NOPCHAP1, TMEM245, NOC2L, KATNB1, TUBGCP5, DDX21, TWIST1, CCNB1, SURF6,
ZFP69B, VDAC2, VPS54, POLRMT, SPATA31A6, MRPL17, IFITM2, ZNF816-ZNF321P, NUBP1, GTF3C5, COG2, ANKRD11, NOL7, GPATCH1, CTPS1, SPCS2, DR1, ARPC4, NUDT4, PLRG1, SIVA1, HMGB1, RTN2, LINC03124, PFDN5,
PWP1, GTF2H2C, GET1, MFN2, FAM25G, THOC5, POLR3C, ATP1B3, AQR, FRG2, BUD13, OR11H1, EEFSEC, MRPL16, RNF4, NPM1, MCMBP, NAA20, RPL36AL, HSPE1-MOB4, TLN1, ZWINT, E4F1, TADA2B, VKORC1L1,
EIF1, GBF1, ALG12, H2BC13, CCT5, SELENOW, RBM5, GTF2F2, COX6C, CEBPZ, WHAMM, TBX3, ZNF254, MED7, THG1L, MRPS26, ADRM1, PSTK, TAF5L, PYM1, RNF8, TAF1B, ACTR8, BAP1, FOXL2,
AGAP6, HMGN2, TGS1, CFAP20, PHB2, NUDCD3, DDX46, PTK2, MRPL47, NDUFA6, ZNF559, CFDP1, MRPS28, MED29, SON, FARSA, ZGRF1, RABIF, ZNG1E, DDX18, DHX36, WDTC1, TRA2B, TEN1, RRP1,
TEPSIN, ZNF676, STN1, NBPF3, MRPL2, PTPN11, NASP, SUGT1, ZNF574, ISCA2, RSRC2, C9orf78, SDC1, KLC2, EMC2, NPEPPS, CNOT9, MRPS18A, ACTR5, ZNF253, LARS1, IPO5, BANP, PPIA, PPIL2,
NOM1, OR7A10, EML2-AS1, MZT1, PRAMEF6, SLC39A9, FOXD4L6, PSMG2, TELO2, KIF18B, SPRTN, TSC22D2, PPP1CA, COG1, KIF2C, MAX, IER3IP1, MRPL1, GPATCH3, TCERG1, TM2D2, RAD17, SSBP1, PIK3R4, CEP131,
SERF2, CPAMD8, SERBP1, SLC4A5, NAF1, TEKT2, EXOSC1, NDUFS8, RBM48, CCT8, ATP5F1B, RINT1, FASTKD5, ENPP2, EIF2S2, NOA1, DENR, GTF3C4, MRPL3, CHTF18, FIS1, RAB6A, TFB2M, RBM42, NUP50,
ATP5F1D, SPDYE2, NOL8, SNRPB2, NFKB2, CEP85, TUBB8, BRPF1, EIF5AL1, PRORP, MT1H, NDUFAF3, TBP, NDE1, MED21, WDR70, SKA3, DICER1, GTF2H1, PTCD1, CASC3, INTS8, PSMC4, VARS2, WDR88,
PC, CWF19L2, TSPYL5, SYT15, SDHAF1, GAR1, C10orf95, H2AZ1, SKP1, ATP6V1H, RHOQ, GNG3, LRRC37B, UTP23, ATP5F1C, ELOA3BP, TSFM, APC, COX5B, FBXL15, CDS1, POLG, TFAP2C, SRP9, ZNHIT3,
ZRANB2, PPRC1, TP53RK, RPL30, RHOF, PLGLB2, AGAP5, NCAPH, JAZF1, MORN4, DPY19L2, POLQ, EXOSC9, SLC35B1, NDC1, DHFR, RBMXL1, VPS29, STIMATE-MUSTN1, STON1-GTF2A1L, PRAMEF17, SYNPO2L, HIF1AN, SRCAP, ABT1,
DIMT1, DDN, ZNF763, PPP1CB, THOC6, CLASRP, GET4, NUP153, TFRC, RRP7A, LSM5, LYRM2, PSMC1, WDR33, UQCC1, RPP38, LIN54, CYS1, C1D, WRAP53, HAUS3, OR5K2, TYW2, PEDS1-UBE2V1, EPN3,
DPH1, CWF19L1, RNF139, COQ2, PGLS, LARS2, PARL, KRTAP10-1, INO80B, CENPH, DDX20, CLK2, CARS2, HES7, HAMP, DHRS7B, CNN2, RPLP1, TEX10, UBE4B, CBLN1, RPL29, C2orf68, ANKRD36, KCNH3,
EIF4B, ZBTB7A, SIGLEC14, XRCC5, GTPBP10, ZNF468, MIS12, GTF3C2, TXNRD1, PSMB7, NDUFAF7, MRPL37, UQCRB, CXXC1, CSNK2A3, PDGFRA, INTS2, AVPI1, OLFML3, EXOC2, TWNK, LSM11, NAGLU, PARN, TBC1D20,
GMPS, TBCE, SLC39A10, LCE1C, NUP160, CHCHD3, HNRNPCL1, GOLGA6L1, PPME1, QRSL1, SSBP3, SRPRA, MAD2L1, KIF20A, ACIN1, PDE1C, NUP35, PCDHGC3, EXT2, COG6, HSPA14, WARS2, ZBTB17, ATXN7L3, MT1A,
MIMS1, BCS1L, PPARGC1B, GSTM4, MKRN1, PSMD8, CRX, DIRAS3, COPS9, CCT6A, SUPT20H, POLR1G, PAQR3, GPI, SEMA4G, MRPL50, GPAT2, PCYT1A, ORC3, NTF3, DHODH, MTG2, MAP3K20, CEACAM16, KANSL2,
ATF4, LURAP1, ACAD9, CPNE7, NEUROG3, BCAN, MRPL9, CEP152, POLD2, ERCC3, HS6ST1, USP37, FOXD3, RANBP2, CCNL1, GOLGA8N, PPIE, ARPC3, CEBPA, SRPRB

Cells: HGC-27 (Gastric Cancer Cell Line)
Setup: Timecourse, 21 Days
Phenotype: cell proliferation
